Organism: Homo sapiens
Source: Enrichr library LINCS L1000 Chem Pert
Set type: genes differentially expressed after treatment with a drug or compound
Resource: https://clue.io/

Up-regulated or higher (90):
ABCA1 ABI2 ABR ADD3 ADSL AKAP13 ALG12 ALG8 ANGPT2 ANKRD12 APOOL ARAP2 ARHGEF3 BCL7C BRD3OS BTN3A3 CCKAR CCL19 CCNB1 CCND2 CD36 CD81 CDHR1 CEBPD CFLAR
CHD3 CIZ1 CLCNKB CLEC16A CLN3 CNMD CRBN CREM CXCR1 DCAF11 DDX19A DDX31 DSP DTL ELK4 EP300 ERLIN1 FSD1 FUBP1 FZD9 GOLGA2 HADHA HFE HOMER2 IGHM
IL13RA1 IL16 INF2 ING1 KIF15 LIN7A MAIP1 MAP4K5 NCK2 NR0B1 NR0B2 ODR4 OGFRL1 OLFML2B OR1D2 P4HA2 PCCB PGAM1 PMM2 PNOC POLD4 PPCDC PTK2B RAB2A RAD50
SMC1A SYNGR3 TBC1D1 TCF21 TGFB2 TMEM258 UBE3C UBR7 UTP25 WASHC3 XK ZNF512B ZSWIM1 ZWINT ZXDB

Down-regulated or lower (70):
ADAM10, ADCY2, AGK, AGL, AKR1C1, ANAPC5, ANO10, ARID1A, ASB4, ASPH, ATP8B2, BMAL1, C11orf71, CALM1, CAPNS1, CAPRIN1, CASP6, CCDC33, CCDC40, CCL18, CD3E, CD40, CDC14B, CDC42, CDK10,
CEP57, CEP85, CIAO1, CLPP, COLGALT2, DCAF13, DCP1A, DNAH3, DPF2, DUSP3, DYRK1B, EBP, ECEL1, EFHD1, EGFR, EPHA3, FGA, GGA1, GPX1, HFE, HMGCS1, HNRNPH2, ITCH, KAZALD1, MAP3K12,
MAPKAPK5, MVB12B, NOTCH1, PEX5, PGRMC1, PIGB, PLEKHH3, PPP1R7, PTMA, RADX, RPL18, SATB1, SEC61A2, SLC2A6, SMYD3, SNTB2, SOX11, TOP2A, ZNF821, ZNF862

Set: CPC008 A375 24H-ncgc00182364-01-10.0
